BRD-K09078201
Homo sapiens, Harmonizome dataset LINCS L1000 CMAP Chemical Perturbation Consensus Signatures

Set type: small molecule perturbation
Association: gene-small molecule associations by differential expression of gene following small molecule perturbation
Measurement: gene expression by L1000 assay

Increased expression (241):
OGFOD1, CFDP1, SPRY2, GTF2H3, ADAM17, ETV5, DELE1, TRIM9, ADAT1, OPRPN, KIAA0319L, ZNF721, GATB, ZNF611, BICD1, INVS, CCDC91, METTL17, ZNF23, TAOK1, NME6, ETV1, ZNF573, PCGF1, SYNJ2BP,
DPY19L1, CHD9, DIS3, GSTK1, ZNF12, PHACTR4, COQ9, CSAD, SUPT7L, ALPK1, MOCS1, EPB41L5, TCF7, TMEM260, TBR1, ZFP30, RMND1, GDNF, FLCN, NUP210, SLC12A7, HNRNPA3, MAB21L1, SS18, ZNF160,
ZNF343, USP27X, IL36G, CASP6, GOLIM4, LIMS1, LPP, ZNF354A, ICAM1, ERO1A, ASTN2, FZD2, TRIM45, MFSD11, HFE, XRCC2, TSEN2, MORC4, CCND1, ARSJ, ANG, WBP4, ZNF665, RIMS2, MBTD1,
WDR45, UBQLN4, EPHB3, EN2, CCDC102B, MRM3, MTUS1, NDUFAF4, SCIN, SNORA21, CEP83, FBXW4P1, VEGFA, HAUS2, HHAT, GTPBP8, SUPT3H, LIG3, CXCL14, OSMR, BSDC1, NR1H4, IER5, PDPR, ASXL2,
PRKG1, RFNG, CIAO3, CACNB2, ARHGEF40, ZNF362, NOL10, DDAH2, F2R, SETD6, LOC730101, SPRY4, FPGT, POLR3E, AP5M1, LYRM4, SMAD3, CTTN, CXXC4, NFIB, GRIN2A, SOWAHC, C6orf15, A4GNT, MAGI1,
CCDC68, PMCH, GTF2H2B, FBXW12, ATR, VPS13C, TWIST1, GSTCD, FOXD2, RET, TLE1, RUFY3, MARCKS, ZNF76, SBSPON, ZKSCAN8, TMEM63A, DNAH2, ZNF44, RRAD, DUSP6, LRRC37A3, FTO, USP49, TIA1,
PXDN, TBX6, BFAR, ADORA2B, PANX1, SERPINB1, TBC1D9, ZBTB20, POGLUT2, SCARB2, NDRG2, TRIM2, C17orf75, DBF4B, IL20RA, CEP295, NTRK2, SEC24C, KHDRBS3, USE1, TRIOBP, MID1, ZSCAN9, CTC1, QPCTL,
DDX19A, VEZT, CCN2, PGS1, HSBP1, GALNT6, ADGRL3, BCL6, CEPT1, MTRR, CXCR4, STK39, ASB8, MLYCD, STEAP4, RABEP2, ARID4B, PVR, NIP7, NPIPB3, TRIM10, RHCG, KCNK1, RPL23AP32, ATP8B1,
ZNF271P, DCPH1, DHODH, ARF6, EDEM2, POU3F2, CYBC1, H2BC5, FZD1, SLC4A1AP, CDK10, MCPH1, IGF2BP3, RBM28, CTBP1, IL18, NIPSNAP3B, WNT11, SDAD1, TRMT13, GRK5, SPARCL1, FOXD1, NDUFAF7, PHC3,
PTHLH, SLC1A7, OR10H3, SHB, ZFP36, AVPR1A, PEF1, TSPAN5, MACF1, PODNL1, TNIP3, PLP2, COG7, OXLD1, FILIP1L, BDH1

Decreased expression (267):
PRUNE1, RDH8, FAM171A1, GALNT3, CTNNBIP1, RRAGA, AIRE, TEKT2, LDHC, BAHD1, FGFR3, S100A5, RXRA, SRF, ATP6V1A, EFHC2, GLO1, CPAP, RCL1, MAST3, FOXJ1, YKT6, TBX21, PSMC1, DHX57,
ZER1, KDM5B, NRGN, COCH, FOXE3, EHF, IFI30, ERMP1, TRIM17, ALOX5, MALT1, CORT, AMBN, KDELR2, ITGA2B, FOCAD, ST3GAL5, GAD2, NRDC, TXNIP, RPL22, ST7, GPR6, CDC123, ANKRD27,
INTS8, SIDT2, C2CD2L, ZNF106, PACC1, UBE2S, ETF1, CYTH1, NLRP2, CCDC33, AKAP3, ANKHD1, RSU1, PNOC, NAA50, SIK3, SRP54, TRAK2, SLC9A1, NSG1, FAM117A, EIF4EBP2, STK26, SEMA6C, CBFA2T2,
C11orf24, MEPE, CAPN3, AOC2, INS, RNF114, KCTD5, NPTN, GP1BA, CRLF1, DAPK1, PRSS23, HK1, CLDN16, APH1B, BLCAP, SETD2, HEXIM1, ACTL6B, ENO1, ADISSP, TESK2, ALPG, TUBA4B, CHIA,
PAIP2B, CHAF1B, RHAG, LRRC15, TUBGCP2, HDAC2, GMDS, MAGED1, NPHP4, CD14, COG5, TCL6, CELA2A, ACTN3, UCP3, PSME4, SLCO5A1, IL4R, ZBTB5, STAP2, AREG, KLHL21, FOLR1, WIPF2, DPP6,
PMEL, MED9, HTR6, ZBBX, AQP2, CDC40, ADRB3, CTRL, OSBP, PRSS1, LRRC59, SLC23A2, ARHGAP19, GCNT1, SAE1, AGAP2, DNAH7, SLC2A8, OGFOD2, GCHFR, TM9SF2, MYL1, UBE4B, NNAT, CSNK1A1,
ASMT, KCNAB2, CR1, POU2F2, NLGN4X, SLC18A3, LTA4H, POLR2L, IGHMBP2, SLC37A1, TCEAL2, N4BP3, TRAFD1, OVGP1, DCUN1D2, MIIP, PITRM1, CDC16, EGR4, KDM2A, TARDBP, NDUFS3, TOR1B, EIF2AK2, HLA-DOA,
ACSBG2, CLCN1, KIR2DS4, SPAG8, ADPGK, EHD1, ADGRG3, CENPO, PLPPR3, STAM, WDR26, JCAD, ADAMTS13, ATG13, TALDO1, GDAP1L1, KIF1B, CCNE1, HOXC8, ARHGAP17, ELK1, MYD88, OSGIN1, CCT3, TMED3,
RFC1, CLDN10, PPP1R1A, RPS28, ETFA, MPP1, WRAP73, BECN1, C2CD2, SETD3, DOLPP1, ZNF185, ERCC6L, GDF2, NECAB2, IGSF1, MBNL1, GRIK4, CHRNA10, DCTD, PRRX2, DNAH6, NCF1C, POLB, FCER1G,
DRD5, RGS9, NUP133, MED27, ZNF552, GNAI2, COMP, GFPT1, H1-2, IQGAP1, B3GNT4, GRAMD1C, LCN1, MSRB1, PRDX6, NKX2-2, LTN1, RBM38, ARCN1, LYST, DRC11, OMD, IAPP, SELENOW, ARPC1A,
CRY2, FXYD1, BIK, ADIPOR1, KCNJ4, SLC25A14, CTRC, FAM53C, AURKC, PAPOLA, ZMIZ2, ASH2L, PADI4, RPP38, GNG7, DNAAF11, RAP1B
